# ZNF37A

Organism: Homo sapiens
Source: CM4AI KOLF21J CRISPRi Gene Perturbation Atlas, Harmonizome

Up-regulated genes (257):
SLC51B, SLC5A1, DUXA, FAIM2, GNG14, AMH, PRSS16, CLEC18B, PIM3, MRC1, CASQ1, ZNF648, PYGL, C12orf60, MBD3L3, SDK2, ZCRB1, PDZD9, TMEM43, GNG8, ROS1, PRKD1, MYCT1, SLC35G6, DENND2D,
LOC124903233, A1CF, NPIPA9, MYCN, ZBED5, SCEL, CLDN34, USF1, CXorf49C, ANXA13, TLDC2, EMP1, SF3A1, ZDHHC8, CXCL2, POU4F2, PM20D2, HORMAD1, FOXD1, PNPLA5, MMP3, C1orf174, SLC28A1, PSKH2, NT5C2,
SCNN1G, HLF, HIGD2B, RPF1, PSMA8, PMVK, IRGC, SLC44A4, PF4V1, CDC20B, UVSSA, NSD1, LIMA1, WFDC13, PLB1, ZFHX2, PCDHA3, LYRM2, C8orf48, DOP1A, UBE2D3, C3AR1, MPP4, DBH, RNASE10,
SIRPB1, XKR6, TLNRD1, RBBP8NL, PRODH2, LAX1, FAM90A1, MCHR2, IRF5, ADAM20, OAS1, PLEKHS1, LTK, FCAR, GPHB5, KCTD4, NRAP, DDX56, FBXL7, APOA5, METTL21A, CNGB1, SACS, ATOH1, S100A3,
FOXN4, PTPRH, MCU, H2BC12L, SMKR1, TBC1D26, CFAP97D1, PDE1B, MAPK3, USP17L2, IL22RA1, GATA2, UQCRH, RAB36, SMUG1, FAM117A, SLCO1B3, PKD2L1, SBSN, RHOJ, ARPP21, TMEM184A, SPATA31H1, PLAAT4, OPRL1,
CTSS, PDE6A, FAS, C1QTNF9B, NLRP3, PHF24, ZC3H11D, GJD4, SLC36A2, S100A5, HES2, CAMSAP3, MAGEC3, SHC4, NUMA1, FOLR1, NUPR1, CFAP47, GAS2L2, PPP1R14D, BNC1, CCDC27, HTR3C, ITGA1, TRIM63,
PNMA8B, TMEM139, CFAP97D2, EDAR, ICAM2, GPR37L1, CYP2D6, BHLHA9, KIF18A, OR10A4, HS3ST2, MOXD1, TMEM212, SRPX2, SLC22A6, UGT1A1, PGA5, GCKR, MT1A, PTPMT1, EXOC1L, ST18, COA7, FFAR4, SPATA3,
IL1RN, UCP1, GOLGA8T, GPR83, DEFB136, NMUR2, KLK11, ARL13A, ANKRD33, AKNA, REN, CALHM5, H3C13, POU1F1, RAB5B, CD22, DEFB105A, SPATA31A6, FGD1, N4BP2, SYT13, HTR6, SAR1A, RNASE11, PALMD,
MIP, TRIM15, KRT20, WFIKKN2, PIGM, SKOR2, TMPRSS6, ENAM, AZGP1, GLCE, CIB4, TRIM34, NRROS, IQCJ, LILRB3, UMOD, WDR36, FCMR, RSPH3, MGAM2, CD1C, PEAR1, CFB, ACKR3, TDRD10,
VXN, TNFSF15, FEM1A, CCDC68, C19orf67, TRAP1, TEX38, APLN, HBZ, PCDHB8, LOC124904411, OCEL1, FOLR3, FGFR1OP2, TMCO2, WDSUB1, C1orf162, PALM2AKAP2, SETMAR, ERICH6B, KRTAP5-7, FAM111B, TNNT2, RNF17, C16orf78,
AQP8, BEST3, DIPK1C, DSG3, NBPF8, LAIR1, SLC22A13
